Experiment: HNF4A KO MOUSE GSE3124 CREEDSID GENE 200 UP
Species: Mus musculus (genes given as human orthologs)
Database: ChEA3 benchmark signatures
Content: genes that go up after a single transcription factor is knocked out, knocked down or overexpressed (GEO study)

Genes (189):
ABCG5, ADCY4, ADH1A, AGR2, ALDOB, APCS, APOA4, APOC3, APOE, ATOH8, ATP5F1D, ATP5PD, B2M, BAX, BCL2L15, BSND, BTBD3, BTG1, CAP1, CASP6, CD14, CD164, CD24, CD74, CDK5R1,
CEACAM1, CHGA, CHGB, CHIC2, CILP2, CLCA3P, CLIC1, CLPS, CLU, COX17, COX4I1, COX5B, CPA1, CREB3L3, CTSS, CXCL13, CYSTM1, CYTH3, DAB2IP, DDX39B, DGAT2, DMBT1, DNAJB11, DYNLL1, EGFL8,
EIF3F, EIF4A2, EIF5A, ELF3, ELOB, EMG1, ENO1, EPHX2, EPS8L3, EXOSC4, FCGBP, FRAT2, FXYD3, G6PC1, GABARAP, GAPDH, GBP4, GGA2, GJB4, GPD2, GPR3, GPX1, GPX2, GRB2, GRK2,
GSTP1, GUCA2A, GUCY2EP, H1-10, H2AZ1, H2BC4, HMGCS2, HOPX, HOXC9, ID1, IFI30, IGFLR1, IL18, ITLN1, JUND, KLHL36, KLK1, KRT18, KRT27, LEAP2, LGALS2, LGALS3, LGALS9, LOXL1, LRP5,
LSR, LYPD8, MAPK13, MMP7, MPP2, MPTX1, MRPS18A, MUC13, MUC3A, MYL9, NDUFA1, NDUFA3, NDUFA7, NDUFB5, NDUFC2, NFKBIA, NHSL2, NUPR1, PDCD4, PEBP1, PFN1, PKM, PLA2G2E, POU3F2, PRDX5,
PROM1, PRR13, PTGER1, PTK7, PTMA, RAC3, RACK1, REG3G, REG4, RETNLB, RFK, RNASE4, RNF186, RPL10, RPL13, RPL19, RPL24, RPL27A, RPL37A, RPL39, RPS15, RPS15A, RPS21, RPS24, RPS26,
RPS28, RPS3, RPS5, S100A11, SAG, SDC4, SDS, SEC61G, SERINC3, SLC12A2, SLC28A2, SLC6A13, SMPDL3B, SMR3A, SNX17, SPINK4, SPINT2, ST14, ST3GAL4, TCEAL9, TFF3, TIFA, TM4SF20, TMEM176B, TMSB10,
TMSB4X, TSKS, TSPAN3, TUBA1A, TUBA1B, UAP1L1, UQCR10, UQCRB, UQCRH, UTF1, VAMP8, WFIKKN1, ZG16, ZYX
